TUFM
Homo sapiens, Harmonizome dataset LINCS L1000 CMAP CRISPR Knockout Consensus Signatures

Tu translation elongation factor, mitochondrial. This gene encodes a protein which participates in protein translation in mitochondria. Mutations in this gene have been associated with combined oxidative phosphorylation deficiency resulting in lactic acidosis and fatal encephalopathy. A pseudogene has been identified on chromosome 17. [provided by RefSeq, Jul 2008] (NCBI Entrez Gene Database, 7284)

Link: https://ncbi.nlm.nih.gov/gene/7284
Set type: gene perturbation
Association: gene-gene associations by differential expression of gene A following perturbation of gene B
Measurement: gene expression by L1000 assay

Increased expression (250):
GAPDH, SNCA, LTF, ZBTB18, LCN2, ZIC1, TCN1, OLFM4, NTS, PDZK1IP1, PRAME, SLC4A1, SERPINE2, NES, MAMLD1, ACP3, AKT3, ABCC4, HBD, RBM34, TM9SF3, TIMM22, F12, PRKCA, AGT,
RCAN1, IKBKE, SRGN, IGFBP2, TLE4, NIBAN1, ADAMTS1, TMOD1, BCL11A, GALC, NPY, GLUD1, GABRP, ALAS2, DDX11, KLK3, DLK1, C1orf115, HMG20B, PF4, PROM1, JCHAIN, BASP1, DES, NCAM1,
RPS17, KRT14, CST7, SOX9, GATM, SYNM, SOX10, COCH, KLK2, NEO1, IMPDH2, TSNAX, MT1X, RSAD1, RNASE3, ARG1, NAV3, ATP6V1D, AHSP, PRUNE2, FLNC, GYG1, RAB29, ALOX5AP, NCAN,
TNC, GMPR, AZU1, MAP2K5, ATP2B4, KLK11, GPRC5B, PFKM, PPBP, CDH3, PACSIN3, KRT6B, TIMP4, PRSS21, SLC5A6, AGPAT1, CALML3, KCNJ16, BBOX1, SLC25A4, RAB6B, CTSG, SRPX, LGALS3, ALOX5,
CBS, DIRAS3, DEFA6, PADI2, KRT15, MED22, EFNB3, THRA, DCT, KLRK1, CHST2, MS4A3, PUF60, DCXR, PDCD4, EIF3F, RPL36, PCYOX1L, CAPN3, NDRG2, LRRN3, CRELD2, MAOB, ANPEP, TUBA1A,
TARBP1, ARHGEF9, KRT5, IDH2, CETN2, BIN1, CCNB2, CDH2, IL2RG, NIPSNAP1, GYPC, RNASE2, TXN2, PPIB, RAB13, HBB, SERPINB2, MICU1, APBA2, PHACTR1, SUCLG2, GABBR1, S100A8, P3H2, HSPB7,
CYP2C9, PLIN2, GLYAT, NOP53, ATP8A1, SV2A, ATAT1, ACSL1, TMEM35A, SLC4A4, TMCC2, NME4, MYL4, TRIM29, ARMCX6, WBP2, CXCL12, SERPINA1, MIR9-1HG, SVIL, CUEDC2, ECHS1, SERPINB6, SMTN, SLC5A1,
AKR7A2, KAT2B, THYN1, P4HTM, FAM234B, NXF3, OXTR, PDE8B, PPM1H, DENND2B, GPX1, FLOT2, GPM6A, SLC25A14, CCNF, HSPB6, DNPH1, SEMA4G, FAM50B, HAUS4, OLIG2, CHD7, CCDC85B, ATP5MC2, TSPO,
SELL, ZNF274, PBXIP1, ATF5, EHD2, CORO2B, APPBP2, MT3, LRIG1, FEZ1, ITGA7, LDB3, CCDC28B, BAMBI, GPER1, BABAM2, ALDH6A1, LETMD1, ARMCX2, ATP6V0E2, DEFA5, GRWD1, COX15, EIF3L, PGAP3,
BCL2A1, PFN2, MSRA, BCAS3, PRODH, COX7A2L, ACSM3, MYL6B, PCOLCE2, CFB, NIPSNAP2, NDRG3, CSRP1, HMGN4, ADGRE1, OMG, REPIN1, MIR124-1HG, PKM, TMEM158, HSDL2, ADCY1, PCCA, SFRP1, IGFBP5

Decreased expression (250):
TIMP3, FABP4, CCN2, COL10A1, IFI44L, USP7, ADGRG2, MFAP5, ASPN, SDC2, SLC38A1, FN1, CAV1, ITGA6, SFRP4, S100P, MYO1B, AGR2, TAGLN, COMP, TOX3, IFI44, ISG15, POSTN, IFIT1,
ADH1B, CTSK, DAPK1, TRAM1, DNMT3A, KLF6, CTNND1, COL15A1, CRK, ID3, CXCR4, F2RL1, PTPN13, CCNA2, ACTA2, CDH11, OAS3, EPCAM, DHRS2, ENPP1, RBMS1, EMP1, LIMCH1, EMP2, CLIC5,
SIX1, ID1, SCAF11, KRT7, ID2, RSAD2, TCP1, ADGRF5, IFI27, CYP4B1, HSPE1, DNAJA1, ACKR3, CCL14, CEL, TSPAN13, CEACAM6, SPARCL1, CDS1, BAD, RC3H2, CPE, MREG, LRRC15, EZR,
EIF5, AEBP1, GPRC5A, CD99, HACD3, CLEC2B, MYO5C, SLIT2, NFATC3, DPYSL2, GDE1, GCH1, ESRP1, CREB1, PON3, ITPR3, SDC1, DENND1B, LRRFIP1, TPM4, DYNLL1, TBC1D9, LRRC1, COL11A1, TPD52,
SLC39A6, CALCRL, SOWAHC, HSPH1, ABHD3, PKP2, DSE, SEPTIN10, EPYC, EIF4G1, CASP10, XIC, SRSF10, FRZB, OAS1, PAWR, TCIM, DKK2, SYNJ2, TFRC, MECOM, S100A2, CASP2, ANKRD12, PELO,
TENT5A, PDGFRL, FZD6, TMOD3, HSD17B2, MAP7, SRSF1, PTER, YIPF5, AHR, HSPA8, PER2, THBS1, NDNF, EXOC5, GAS2, CILP, EDNRA, MARCHF7, COL14A1, CALD1, TFPI, SLC31A2, PALLD, CTSZ,
RAB11FIP1, TXN, DCN, CTTN, MX1, NELL1, MTUS1, ETS2, TMEM70, PHACTR2, TFDP1, RDX, HPGD, GUSBP3, ABCG1, TANK, SPP1, MGLL, SNX7, CST6, PGAM1, BEX4, SGPP1, KLF5, ZNF165,
ITGBL1, UBR5, RGCC, HSPA9, COL6A3, ZBTB35, LITAF, SPINK1, FGL2, NEAT1, TNS3, TFAP2C, CITED2, SAMD9, TWSG1, PTK6, DCPH1, INHBA, RIGI, ZNF281, IL18, POLR2K, NFKBIA, MRPL18, OSMR,
CREBZF, NCK1, CD34, GREM1, SLC38A2, SERPINA5, NFYA, TGFBR2, FNDC3B, EGFL6, FLNB, SLC7A11, SCNN1A, MPZL2, USP34, HSP90AA1, HSPD1, CCNG2, PLAU, IFI6, PPP4R3A, COL3A1, FILIP1L, ZNF12, CHORDC1,
PNN, SNAPC1, THBS2, YBX3, EXPH5, OR7E14P, CCL13, MRPS28, PSMA7, ISLR, RARRES2, AMIGO2, FGD6, TPBG, HOPX, HSPA4L, AQP3, PTBP3, MSR1, MRS2, SCARB2, ALDOA, CCL8, SLC39A8, PBK
